Pyridoxine_SNU-1
Homo sapiens, Harmonizome dataset Tahoe Therapeutics Tahoe 100M Perturbation Atlas

Pyridoxine perturbation in SNU-1 cell line (Tahoe Therapeutics)

Set type: drug perturbation
Association: gene-drug perturbation associations by differential expression of gene following drug perturbation
Measurement: gene expression by RNA-seq

Increased expression (100):
- AHNAK (AHNAK nucleoprotein)
- RPS2 (ribosomal protein S2)
- BNIP3L (BCL2 interacting protein 3 like)
- CRIM1 (cysteine rich transmembrane BMP regulator 1)
- TXNIP (thioredoxin interacting protein)
- NAV2 (neuron navigator 2)
- SDK1 (sidekick cell adhesion molecule 1)
- TM4SF1 (transmembrane 4 L six family member 1)
- LUC7L3 (LUC7 like 3 pre-mRNA splicing factor)
- NAMPT (nicotinamide phosphoribosyltransferase)
- BNIP3 (BCL2 interacting protein 3)
- CENPF (centromere protein F)
- WSB1 (WD repeat and SOCS box containing 1)
- PTTG1IP (PTTG1 interacting protein)
- PTPN11 (protein tyrosine phosphatase non-receptor type 11)
- DYRK1A (dual specificity tyrosine phosphorylation regulated kinase 1A)
- ANKRD12 (ankyrin repeat domain 12)
- ROCK2 (Rho associated coiled-coil containing protein kinase 2)
- DENND5B (DENN domain containing 5B)
- CD47 (CD47 molecule)
- TFG (trafficking from ER to golgi regulator)
- RCN1 (reticulocalbin 1)
- HELZ (helicase with zinc finger)
- PPP1R15A (protein phosphatase 1 regulatory subunit 15A)
- SERINC1 (serine incorporator 1)
- KDM4C (lysine demethylase 4C)
- MAGED1 (MAGE family member D1)
- SF3B1 (splicing factor 3b subunit 1)
- HNRNPR (heterogeneous nuclear ribonucleoprotein R)
- KDM3A (lysine demethylase 3A)
- RBPJ (recombination signal binding protein for immunoglobulin kappa J region)
- PARP8 (poly(ADP-ribose) polymerase family member 8)
- DENND4A (DENN domain containing 4A)
- TXNRD1 (thioredoxin reductase 1)
- ZEB1 (zinc finger E-box binding homeobox 1)
- MXI1 (MAX interactor 1, dimerization protein)
- SON (SON DNA and RNA binding protein)
- CNNM2 (cyclin and CBS domain divalent metal cation transport mediator 2)
- RICTOR (RPTOR independent companion of MTOR complex 2)
- AGTPBP1 (ATP/GTP binding carboxypeptidase 1)
- TGFBR1 (transforming growth factor beta receptor 1)
- VRK2 (VRK serine/threonine kinase 2)
- MYL6 (myosin light chain 6)
- KANTR (KANTR integral membrane protein)
- NPM1 (nucleophosmin 1)
- SUPT6H (SPT6 homolog, histone chaperone and transcription elongation factor)
- ZSWIM5 (zinc finger SWIM-type containing 5)
- ACTR3 (actin related protein 3)
- PPP3CA (protein phosphatase 3 catalytic subunit alpha)
- LIMD1 (LIM domain containing 1)
- EIF4E (eukaryotic translation initiation factor 4E)
- RYBP (RING1 and YY1 binding protein)
- NUDT3 (nudix hydrolase 3)
- HLTF (helicase like transcription factor)
- HADHA (hydroxyacyl-CoA dehydrogenase trifunctional multienzyme complex subunit alpha)
- WDFY3 (WD repeat and FYVE domain containing 3)
- CKAP5 (cytoskeleton associated protein 5)
- TMF1 (TATA element modulatory factor 1)
- LRRFIP1 (LRR binding FLII interacting protein 1)
- HMGB2 (high mobility group box 2)
- NDRG1 (N-myc downstream regulated 1)
- XPO6 (exportin 6)
- DIPK2A (divergent protein kinase domain 2A)
- ZNF544 (zinc finger protein 544)
- YEATS2 (YEATS domain containing 2)
- RPL38 (ribosomal protein L38)
- TAC4 (tachykinin precursor 4)
- SPTLC1 (serine palmitoyltransferase long chain base subunit 1)
- SEC23A (SEC23 homolog A, COPII component)
- RAB18 (RAB18, member RAS oncogene family)
- UBE4B (ubiquitination factor E4B)
- DPY19L3 (dpy-19 like C-mannosyltransferase 3)
- RHOB (ras homolog family member B)
- PICALM (phosphatidylinositol binding clathrin assembly protein)
- FANCL (FA complementation group L)
- SNX9 (sorting nexin 9)
- SFTPA2 (surfactant protein A2)
- FERMT2 (FERM domain containing kindlin 2)
- BACH2 (BACH transcriptional regulator 2)
- SKIC3 (SKI3 subunit of superkiller complex)
- SFXN1 (sideroflexin 1)
- HACD3 (3-hydroxyacyl-CoA dehydratase 3)
- PIP5K1A (phosphatidylinositol-4-phosphate 5-kinase type 1 alpha)
- ZNF302 (zinc finger protein 302)
- RNASE1 (ribonuclease A family member 1, pancreatic)
- ADAM17 (ADAM metallopeptidase domain 17)
- RIOK3 (RIO kinase 3)
- TET1 (tet methylcytosine dioxygenase 1)
- PCCA (propionyl-CoA carboxylase subunit alpha)
- ZNF451 (zinc finger protein 451)
- KIDINS220 (kinase D interacting substrate 220)
- NCKAP1 (NCK associated protein 1)
- CEP70 (centrosomal protein 70)
- CREBRF (CREB3 regulatory factor)
- SORBS2 (sorbin and SH3 domain containing 2)
- MYO6 (myosin VI)
- HIF1A (hypoxia inducible factor 1 subunit alpha)
- NR1D2 (nuclear receptor subfamily 1 group D member 2)
- PLK2 (polo like kinase 2)
- KDM4B (lysine demethylase 4B)

Decreased expression (100):
PDE4B, GAPDH, FOXP1, PDE4D, RBMS3, PTMA, VCL, B3GALT1, EGFR, CPED1, TPT1, S100A6, PKM, SCD, TJP1, EEF2, HDAC9, NFAT5, HSPA5, NPAS2, SSBP2, ACTG1, HSP90B1, SLC38A2, DLG1,
JMJD1C, RPS6, ZMYND8, CITED2, CCND1, HSPD1, SOX6, INPP4B, NFIA, HSP90AB1, SEMA3A, TAS2R14, IMMP2L, EIF2AK2, RPLP1, TCF7L2, RPLP0, ENOX1, MLIP, NFE2L2, ZNF438, LOC102724023, FAF1, RPL11, HSP90AA1,
POTEF, S100A4, EML4, EIF4G3, RBM25, GPHN, RTN4, RPL27A, EVI5, ADAM10, RHOA, ANKRD11, LDHA, TNFRSF11B, PRDX2, RPS25, PRELID2, HNRNPA1, DPYD, DSCAM, RPS19, RPLP2, ARL4C, POLR2A, RPS24,
PABPC1, RPL7A, EIF2S2, MBNL1, PDE7B, GNB1, CUX1, RPL34, GLI3, YWHAZ, ZFAND3, RFC3, MYL12B, LOC112694756, IARS1, FER1L6, TMSB4X, IGF2, SLC25A5, GCNT1, MEIS2, RAB7A, IFI16, RPL13A, SCFD1
